Organism: Rattus norvegicus
Source: Enrichr library TG GATES 2020
Set type: genes differentially expressed in rat or human cells and tissues after a compound
Resource: https://toxico.nibiohn.go.jp/english/

Genes (306):
Abcc3, Abhd2, Acat2, Acsl3, Acsl5, Acsm5, Adgrg2, Adh1c, Aif1, Aig1, Ajuba, Ak1, Akap5, Akap8l, Akr7a3, Alas1, Aldh1a1, Aldh1a7, Aldh1l2, ALDR5, Alg2, Ammecr1l, Anxa7, Apoa4, App,
Por, Armcx1, Arpp19, Arrdc3, Art2b, Asns, Atp2b2, Atxn7l1, Aurkb, Bbs2, Bckdhb, Bhlha15, Bspry, C1h19orf12, Ca2, Ca3, Ccl5, Cd14, Cd276, Cd37, Cds1, Cers6, Cgref1, Chka, Chst2,
Cidea, Cish, Cltb, Cndp2, Cpne8, Cryab, Csrp2, Ctdspl2, Cxcl9, Cyfip2, Cyp1a1, Cyp2t1, Cyp3a23-3a1, Cyp51, Cystm1, Dab1, Dact1, Dact2, Ddc, Ddit4, Dhdds, Dpm1, Dstl1, Dusp1, Dusp6,
Egln3, Lbp, Elapor1, Eml4, Enc1, Eogt, Epb41l1, Epcam, Ephx1, Ethe1, Fabp5, Fads3, Fam117b, Fam220a, Fam222a, Fbxo27, Fchsd2, Fcna, Fdft1, Fgf1, Fgl2, Fitm2, Fn3k, Foxa2, Frat2,
Frg1, G0s2, Gadd45b, Gcsam, Glyatl2, GM14744, Gna14, Gnai3, Gnmt, Got1, Gpd1l, Grem2, Grin2c, Grk5, Gsta3, Gsta4, Gstm3, Gstm4, Gstt3, Gzma, Hacl1, Hebp2, Hmgcr, Hmgn3, Hsd17b6,
Hspb1, Htatip2, Hycc2, Idi1, Ier2, Ifgga2l1, Ifit3, Igf2bp3, Il15, Il33, Ildr2, Irf7, Irs2, Isg15, Jcad, Jund, Klf11, Klf6, Klhl15, Kmo, Krabd3, Krcc1, L3mbtl3, Lepr, Lgsn,
Limk2, LOC100911030, LOC100911506, LOC100911946, LOC100912031, LOC100912093, LOC100912991, LOC102554026, LOC134484068, Lox, Lpl, Magee1, Mal2, Manba, Mboat1, Meox2, Metap1d, Mmgt1, Mnd1, Mpg, Mrps33, Ms4a6a, Msi2, Msmo1, Mtmr7,
Mx1, Myc, Myh7b, NAT8F6, Net1, Neurl3, Nfyb, Nipal2, Noct, Nol3, Npdc1, Nrg1, NUDT10, Nufip2, Nutf2, Onecut2, Otub2, P2rx4, Parp1, Pde7a, Pdgfc, Pdk4, Pklr, Pla2g12a, Plcxd2,
Pld4, Pmp22, Polr3g, Ppcs, Ppl, Procr, Prss32, PRSS43, Prss8, Psmb8, Ptpn4, R3hdm2, Rab3d, Raph1, Rbm15, Rbm39, Rbm5, Rcan2, Rell1, Retreg1, Rgs3, Rgs5, Rhbdf1, Rhbdf2, Rhob,
Rnf39, Rpp25, Rsrp1, Rt1-ec2, Sbspon, Scd, Scnn1a, Sds, Sema3c, Sgpl1, Sik2, Slc13a2, Slc16a10, Slc1a2, Slc35e3, Slco1a6, Slfn2, Slfn3, Slpi, Sltm, Smoc1, Snx10, Socs2, Sox4, Spin2b,
Spink1, Spsb1, Sqle, Srgap2, Sri, Srxn1, Stac3, Stbd1, Sugct, Tceal9, Tent5c, Tfrc, Tgm1, Timeless, Timm10b, Tkfc, Tmcc1, Tmed3, Tmem171, Tmem97, Tnfaip3, Tnfrsf12a, Tnrc6c, Tor3a, Trhde,
Trib1, Trim32, Tsku, Uba5, Ugp2, Ugt2a1, Ugt2b1, Ugt2b34, Ugt2b34l1, Unc13b, Uri1, Usp18, Vav2, Vegfa, Vnn1, Vps37b, Wfdc2, Wfdc21, Wipi2, Wsb1, Xbp1, Zbtb34, Zdhhc2, Zdhhc23, Zfp207,
Zfp217, Zfp455l1, Zfp729, Zfyve16, Znf846, Zswim1

Set: 28d HYZ
